# 18β-Glycyrrhetinic acid_AN3 CA

Organism: Homo sapiens
Source: Harmonizome dataset Tahoe Therapeutics Tahoe 100M Perturbation Atlas
Set type: drug perturbation
Association: gene-drug perturbation associations by differential expression of gene following drug perturbation
Measurement: gene expression by RNA-seq

18β-Glycyrrhetinic acid perturbation in AN3 CA cell line (Tahoe Therapeutics)

Increased expression (100):
MEST, HSP90AB1, VEGFA, HSP90AA1, HNRNPC, PCBP2, EGFR, SIK3, SERBP1, PHLDA1, ZFP36L1, HIVEP2, SRRM1, HNRNPR, RPL3, DSCAM, EEF1A1, EEF2, ID2, TSHZ2, EIF4G2, RPS12, METTL15, SLK, DNAJC5,
PRRC2C, ERBIN, ANO6, TET2, DSTN, SNX13, LDHA, HNRNPU, EZR, RAD51B, JMJD1C, TTC28, TRIP12, RPL23, CYP51A1, KIF11, SFPQ, BCLAF1, ARHGAP21, GMDS, PPME1, PDGFC, AKAP9, P4HB, GLI2,
TXNRD1, PDE10A, BRD4, FOS, MED13L, CLTC, RBPJ, BOD1L1, SYNE2, ARHGAP5, ARHGAP12, SCAF11, CCDC6, EGR1, MSN, PITPNC1, TM9SF4, PDK3, GBE1, NOTCH2, ITGA2, VPS13C, HSPA4, REST, CTNNA1,
EIF3H, APLP2, ARL6IP5, CHD1, PTMS, FTH1, SON, SKIL, HDGF, RPS2, BRD2, UBXN4, PPP4R2, FBXW11, YLPM1, FLNA, TOP1, EPRS1, FLNB, WWOX, ITGB1, TFCP2, HNRNPUL2, HMGA1, ZNF516

Decreased expression (100):
GAPDH, PTMA, HSP90B1, MGP, PEG10, RPLP1, MT2A, RPS24, TMSB10, CANX, RPL34, ARL6IP1, TMSB4X, SOX4, HNRNPA2B1, ACTG1, HSPA5, TPT1, COL1A2, RPLP2, RPL35A, HMGB1, DEK, SF3B2, BCOR,
RPL11, RPL19, KPNB1, RPLP0, IER3, FGFR1, AK1, OGA, RPS8, KAZN, TUBB, FBXO11, SRPK2, MKI67, RPS25, RPL7A, WSB1, AP3B1, CCNI, VCL, KDM5B, PNISR, KMT2E, NFAT5, RPL28,
APBB2, RPL38, CALR, RPS19, TAX1BP1, BNIP3, RPL8, RPL12, BMPR2, TBCA, RPS15, ARID2, RAD21, ZNF292, KLHL24, TFDP2, MKLN1, PJA2, RHEB, HSPB1, RPS21, LMO4, RPL37, ZEB1, LCORL,
RPS11, DYNC1H1, RPS16, SRP14, PNRC1, FUS, MTDH, BCAS3, RPS27, SHROOM3, FOXC1, G3BP2, RNF216, RPS10, KDM2A, SEPTIN11, ERC2, RPF2, RHOBTB3, MT1X, ZFAND3, VDAC1, RPAP2, RPL32, BMPR1A
